Organism: Homo sapiens
Source: Enrichr library RNAseq Automatic GEO Signatures Human
Set type: genes differentially expressed between conditions of a GEO RNA-seq study

Up-regulated or higher (250):
OLFML3 APOBEC3B PHLDA2 SNTB1 PLOD2 CEMIP PLEKHA6 BICC1 MICAL2 NUCB2 DKK1 CRIM1 SYNJ2 MELK OASL RND3 STEAP1 HJURP COL15A1 CD36 NTM FHL1 SYTL2 COL14A1 CCL5
GDF6 EPGN GCNT1 RP11-745O10.4 NRP1 C3 ITGA1 PTX3 CARD10 CCN4 CALHM5 TGM2 XAF1 MAP1B COL6A1 CCBE1 ITGA5 EGFR FOSL1 CCN3 FHL2 COL4A2 THBS1 CCDC80 COL5A1
VDR HTR7 STEAP3 CELSR1 DEPP1 PDE3A ECM1 PDGFRB ARHGAP18 NUAK1 TSLP ARHGAP22 SFRP1 IFIT2 SNAP25 ITGA4 MGAT5B TXNRD1 NRG1 PDE5A KCNN4 PLP2 MKI67 SERPINE1 HK2
F2R EGFLAM SH2B3 CASP1 TFPI2 IFIH1 PLA2G2A PRND BASP1 SEL1L3 TIMP3 TOX2 PDE7B LYPD1 FSCN1 ADAMTS15 TNFRSF1B TPM1 ITGA3 ZEB1 C12orf75 PID1 FOXF1 BIN1 TMEM132A
ADAMTSL1 SLC7A11 CADM1 APCDD1 DDIT4 SCG2 IL6ST CPZ NR2F1 TMEM158 UBE2C TGFBR1 LTBP1 ANLN FBN1 MEGF6 MYLK AXL TNC RP11-38C17.1 DPYSL2 CPNE7 LMO7 ELOVL2 SRPX2
MTHFD2 PROCR PPFIA2 PLAUR SDC1 LOXL2 GLI2 CHST1 MRC2 MME SPOCD1 COL13A1 SHISAL1 FJX1 VEGFC TM4SF1 ALCAM DRAM1 TPM4 HMGA2 S1PR3 COL12A1 TMEM178B EML1 MYOF
NT5E EDIL3 FOXC2 SPRY4 STK17B PCED1B COL6A2 LTBP2 DUSP6 ETV1 FAP ABI3BP BIRC3 F2RL2 INHBA PRSS23 PLPP4 DCLK2 ERMN SLC12A8 EPDR1 RFTN1 LAMB3 CPA4 JPH2
SPOCK1 WNT5A IL7R JCAD FN1 ADM KRT18 CCND1 EHD3 RASD2 RCN1 E2F7 AK5 COL1A1 BCAT1 GAS6 RAB31 VCAM1 RSAD2 RGS2 KIF26B CCL2 SH3RF3 MARCHF4 CMKLR1
RFLNA PRNP KIAA1217 CRISPLD2 PXDN ACTN1 DDAH1 SPP1 CDH13 ITGA11 PAPPA BMPER STEAP1B GEM IFI44L PERP SQOR COL1A2 P3H2 LAMA1 HEG1 GATA6 CTHRC1 ANXA1 STC1
TK1 IGFN1 PRSS35 SRGN UBASH3B DUSP1 SLC35F1 CMKLR2 CDR2 HES1 KITLG ARL4C ANGPT1 CLDN11 IQCJ-SCHIP1 RP11-572P18.1 BUB1B VCL TMEM47 STC2 NID2 TMPRSS15 AMIGO2 CXCL1 OLFML2B

Down-regulated or lower (250):
ABCD4, AC092651.1, AC105052.1, AC255093.1, ACBD4, ACTG1P10, ADARB1, ADCY2, AGAP7P, AIF1L, AL513122.1, ALX3, AMH, AMT, ANKHD1-EIF4EBP3, ANKRD53, ANKS1B, ANKZF1, ARHGAP8, ASRGL1, ATAD3C, ATG2A, B3GALT2, B3GAT1, BAIAP2L1,
BBC3, BCAN, BCL2A1, BCL2L14, BHMT, BICDL1, BORCS7-ASMT, C12orf76, C18orf32, C1orf159, C1QTNF9, C20orf204, CACNA1H, CADM4, CAPN3, CASKIN1, CASQ1, CBX7, CCDC120, CDH3, CDH4, CEL, CEMP1, CERS1, CERS4,
CFAP61, CHKB-CPT1B, CHRNA7, CHST9, CICP4, CIDEB, CIMAP1B, CLCN7, CMTM5, COMMD3-BMI1, COQ4, CORO7, CPSF4L, CRB3, CRYM, CSPG5, CTC-260F20.3, CTD-2318O12.1, CTD-3138B18.4, DCAF8, DDX11L1, DGCR6, DHRS12, DIPK1B, DISC1,
DNAAF8, DND1, DOCK6, DPPA4, DTX1, DTX4, DUOX2, DUSP22, EFNA1, EGFL8, EOMES, FADS6, FAM193B, FAM229A, FBXO44, FCF1P7, FGF23, FN3K, FOXD3, FRG2, FRMPD1, FXYD3, GDF1, GDPD5, GMIP,
GNAL, GRTP1, GSTT2, GTF2IRD2B, HES6, HOXD1, HSFX1, IGSF11, IL16, INO80B-WBP1, INPP5E, KCNJ14, KCNJ3, KCNN2, KLF15, KLHL17, KNDC1, KRT18P4, LAMC3, LGI3, LLFOS-48D6.2, LLNLF-187D8.1, LRIG3, LY6G5B, LYRM9,
LZTS1, MAPT, MAST1, MNMIP1, MOB3B, MPZ, MREG, MSANTD2, MSH5-SAPCD1, NEUROD2, NHSL3, NOS1AP, NOTCH1, NPIPA3, NPIPB9, NR3C2, NR6A1, OCA2, ONECUT1, PARD6G, PCDH1, PHF2, PHLDB1, PHLPP1, PKNOX2,
PKP1, PLA2G4B, PLEKHG3, PLXNB1, PNMA6A, POC1B-GALNT4, PRDM7, PRKCE, PROB1, PRRG3, PSG2, RAB38, RALGDS, RAP1GAP, RASGEF1C, RBBP4P2, RFPL3S, RGS12, RIMBP3C, ROPN1B, RP1-27O5.3, RP11-106M3.2, RP11-1070A24.1, RP11-114H24.4, RP11-141C7.3,
RP11-178L8.4, RP11-181C21.4, RP11-188C12.2, RP11-259G18.2, RP11-298I3.5, RP11-330H6.5, RP11-428G5.7, RP11-466G12.2, RP11-497H16.5, RP11-544M22.13, RP11-561B11.2, RP11-638I8.1, RP11-697E2.6, RP11-726G1.1, RP11-958N24.2, RP13-726E6.2, RP4-734P14.4, RP5-1022E24.6, RPL10P3, RSKR, RTEL1-TNFRSF6B, RUNDC3A, RXRG, SAT1, SCNN1D,
SHANK3, SIGLEC16, SINHCAFP3, SKOR1, SLC5A10, SMAD6, SMCO3, SNRNP35, SOX10, SPDYE10, SPDYE5, ST20, ST3GAL6, ST6GALNAC3, STARD5, STAT5A, STXBP1, TBC1D10C, TBC1D26, TBKBP1, TEPSIN, TERB1, TFEB, TLE2, TM4SF19-DYNLT2B,
TMEFF1, TMOD1, TMPRSS5, TNS1, TRARG1, TRAV18, TRPM1, TSNARE1, TSPYL2, TSTD1, TTPA, TUBB4A, TUBG2, TYRP1, UCN, UNC13D, VAV3, VEGFD, WDR91, XG, Z97634.3, ZDHHC11B, ZIM3, ZNF316, ZNF542P

Set: Rare Variability Drug-Induced Mode GSE97679 6
Study: GSE97679
